Organism: Homo sapiens
Source: Harmonizome dataset LINCS L1000 CMAP Signatures of Differentially Expressed Genes for Small Molecules
Set type: small molecule perturbation
Association: gene-small molecule associations by differential expression of gene following small molecule perturbation
Measurement: gene expression by L1000 assay

Increased expression (82):
- EPRS1 (glutamyl-prolyl-tRNA synthetase 1)
- FUCA1 (alpha-L-fucosidase 1)
- IFITM2 (interferon induced transmembrane protein 2)
- HBB (hemoglobin subunit beta)
- RGS10 (regulator of G protein signaling 10)
- HTATIP2 (HIV-1 Tat interactive protein 2)
- RAP1GAP (RAP1 GTPase activating protein)
- TNS1 (tensin 1)
- TST (thiosulfate sulfurtransferase)
- CARS1 (cysteinyl-tRNA synthetase 1)
- S100P (S100 calcium binding protein P)
- TCTA (T cell leukemia translocation altered)
- SCNN1A (sodium channel epithelial 1 subunit alpha)
- CPD (carboxypeptidase D)
- SULT1A1 (sulfotransferase family 1A member 1)
- EIF4EBP1 (eukaryotic translation initiation factor 4E binding protein 1)
- MME (membrane metalloendopeptidase)
- CEACAM6 (CEA cell adhesion molecule 6)
- GPATCH8 (G-patch domain containing 8)
- GSTA1 (glutathione S-transferase alpha 1)
- ATF4 (activating transcription factor 4)
- PALLD (palladin, cytoskeletal associated protein)
- H1-0 (H1.0 linker histone)
- MAGED2 (MAGE family member D2)
- H2BC12 (H2B clustered histone 12)
- GLUL (glutamate-ammonia ligase)
- RETREG1 (reticulophagy regulator 1)
- DEFB1 (defensin beta 1)
- IFITM3 (interferon induced transmembrane protein 3)
- TIPARP (TCDD inducible poly(ADP-ribose) polymerase)
- DNAJC12 (DnaJ heat shock protein family (Hsp40) member C12)
- H2AC6 (H2A clustered histone 6)
- STK39 (serine/threonine kinase 39)
- PAN2 (poly(A) specific ribonuclease subunit PAN2)
- PPP1R3C (protein phosphatase 1 regulatory subunit 3C)
- AGR2 (anterior gradient 2, protein disulphide isomerase family member)
- MTHFD2 (methylenetetrahydrofolate dehydrogenase (NADP+ dependent) 2, methenyltetrahydrofolate cyclohydrolase)
- 1060P11.3
- SNHG32 (small nucleolar RNA host gene 32)
- ASNS (asparagine synthetase (glutamine-hydrolyzing))
- FABP4 (fatty acid binding protein 4)
- RBKS (ribokinase)
- F13A1 (coagulation factor XIII A chain)
- APOD (apolipoprotein D)
- PLAC8 (placenta associated 8)
- CLU (clusterin)
- LDLR (low density lipoprotein receptor)
- TUBA1A (tubulin alpha 1a)
- PYCR1 (pyrroline-5-carboxylate reductase 1)
- P4HTM (prolyl 4-hydroxylase, transmembrane)
- S100A14 (S100 calcium binding protein A14)
- ASPN (asporin)
- WFDC2 (WAP four-disulfide core domain 2)
- POLD4 (DNA polymerase delta 4, accessory subunit)
- PXDN (peroxidasin)
- TCIM (transcriptional and immune response regulator)
- CHST15 (carbohydrate sulfotransferase 15)
- TGM2 (transglutaminase 2)
- POLR1D (RNA polymerase I and III subunit D)
- SORBS2 (sorbin and SH3 domain containing 2)
- CCPG1 (cell cycle progression 1)
- H2BC5 (H2B clustered histone 5)
- VAT1 (vesicle amine transport 1)
- TSC22D3 (TSC22 domain family member 3)
- CLDN10 (claudin 10)
- ABHD4 (abhydrolase domain containing 4, N-acyl phospholipase B)
- BAZ2B (bromodomain adjacent to zinc finger domain 2B)
- IFITM1 (interferon induced transmembrane protein 1)
- NUPR1 (nuclear protein 1, transcriptional regulator)
- PGAP6 (post-GPI attachment to proteins 6)
- ILK (integrin linked kinase)
- CD55 (CD55 molecule (Cromer blood group))
- DRAM1 (DNA damage regulated autophagy modulator 1)
- AARS1 (alanyl-tRNA synthetase 1)
- ZSCAN18 (zinc finger and SCAN domain containing 18)
- H2BC12L (H2B clustered histone 12 like)
- AXIN1 (axin 1)
- FHL1 (four and a half LIM domains 1)
- NNMT (nicotinamide N-methyltransferase)
- SLC7A11 (solute carrier family 7 member 11)
- DUSP1 (dual specificity phosphatase 1)
- MAPKAPK3 (MAPK activated protein kinase 3)

Decreased expression (152):
AGPAT5 APOBEC3B ASF1B ASPM ATAD2 AUTS2 BCL2A1 BIRC5 BMP2 CA9 CADM1 CCDC86 CCNA2 CCNB2 CD24 CD83 CDC45 CDC6 CDK1 CDKN3 CENPF CENPN CENPU CEP55 CKS2
CLEC2B COCH COL6A2 COL9A3 CTSV DBF4 DHFR DLGAP5 DMD DNAJC9 DRC9 DSCC1 DSP DTL EDNRB EIF5 EXO1 EZH2 F3 FABP7 FANCI FEN1 FGFR3 GGCT GGH
GINS1 GINS2 GPM6B GPNMB HELLS HERC5 HILPDA HJURP HMGB2 HOXB7 HSD17B2 HSPA8 IGFBP3 IGSF3 IL13RA2 KIF11 KIF14 KIF20A KPNA2 KRT14 LAPTM4B LEF1 MAD2L1 MATN2 MCAM
MCM10 MCM5 MCM6 MELK NCAPG NEFH NEK2 NR2F1 NRIP3 NUSAP1 PBK PCLAF PCNA PDLIM1 PDZRN3 PGAM1 PLP1 POLE2 PPIF PRAME PRC1 PTMA PTPRZ1 PTTG1 RAD51AP1
RAD54B RANBP1 RFC2 RFC3 RFC4 RFC5 RGS2 RPL37A RPL38 RRM1 RRM2 RUBCNL S100B SCGB1D2 SCGB2A2 SEMA3C SHCBP1 SKP2 SMC2 SMC4 SNX10 SPC25 SPDL1 SPRY2 SRSF7
STMN1 SUV39H1 TACC3 TCTN1 TFRC TGFBI TK1 TKTL1 TOP2A TPSAB1 TPSB2 TPX2 TRIP13 TUBB TUBB3 TUBB4B TWIST1 TYMS TYRP1 UBE2S USP1 VRK1 VSNL1 WNT5A YKT6
ZWILCH ZWINT

Gene list: BRD-K42828737_sutent_HCC515_24_h_3.33_um
